MGS122 Human deltoid v gastrocnemius PMID 15962335
Homo sapiens, Enrichr library SysMyo Muscle Gene Sets

Study: PMID:15962335
Set type: genes differentially expressed in disease samples or models against controls
Resource: http://sys-myo.rhcloud.com/

Up-regulated or higher (63):
ANKHD1, ANKHD1-EIF4EBP3, AP2M1, ARPP19, ATP6V1B2, AUTS2, BIRC3, CASP1, CCDC181, CD59, CENPQ, COPS7A, DCAF16, DDX19A, DDX39B, DPM1, EIF2AK1, ELL3, GASK1B, GATD3, HERC5, HIGD1A, HNRNPC, HOXC4, HTATSF1,
HTR2C, IFT74, INTS12, KL, MAOB, MRPS18B, NAB1, NDUFB8, NHP2, PHF20L1, PIK3CD, PLIN2, PSMB1, PSMD14, RNF14, RUSC1, SAMD9, SENP6, SFRP1, SKIC8, SMARCA4, SNRPD1, SPAG1, STRAP, SYNCRIP,
TCEAL2, TCF25, TEX261, THAP12, THOC5, TIMM17A, TRA2B, TSN, TXNL4AFABP5, USP4, VN1R1, ZBED5, ZNF551
